# EPO

Organism: Mus musculus
Source: PTMsigDB
Category: sites that change under a treatment, curated by PhosphoSitePlus

Proteins with sites that go up (5):
- Epor (erythropoietin receptor): Y367 up; PMID 11806992, 20028972
- Jak2 (Janus kinase 2): Y1007 up; Y1008 up; Y221 up; Y570 up; Y966 up; Y868 up; PMID 16705160, 18160720, 18682290, 19364823, 15143188, 20304997
- Mapk1 (mitogen-activated protein kinase 1): T183 up; Y185 up; PMID 15953601, 11716471, 20136632
- Mapk3 (mitogen-activated protein kinase 3): T203 up; Y205 up; PMID 15953601, 20136632
- Stat5a (signal transducer and activator of transcription 5A): Y694 up; PMID 11290583, 12091337, 20136632, 20028972
